BRD-K79090631_CGP-60474_A375_24_h_1.11_um
Homo sapiens, Harmonizome dataset LINCS L1000 CMAP Signatures of Differentially Expressed Genes for Small Molecules

Set type: small molecule perturbation
Association: gene-small molecule associations by differential expression of gene following small molecule perturbation
Measurement: gene expression by L1000 assay

Increased expression (469):
TRBC1, GPX3, RSRP1, FGFR3, TPGS2, FCER1G, EGFL6, TSPAN1, CPM, SH3GLB2, SLC6A12, PLA2G2A, CNN1, CHAC1, BSG, CXCL13, GNB5, FGF13, AKR1C2, BEX1, TYROBP, CD1B, MEIS1, EPCAM, DYNC1I1,
ESR1, PALLD, MSRA, CDH11, C3, LTBP1, SCG2, EID1, TCTN1, VTCN1, LCN2, C2CD2L, PTP4A2, ETS1, SPINT2, LYN, IL6, SCGB2A1, CD52, ADH5, CYBA, S100A8, TSPAN7, ZNF331, PLVAP,
CYRIA, PAMR1, EPB41L3, ADH1B, WNT5A, ALDH5A1, KCNJ2, FMO2, PDLIM5, GPM6A, FOLR1, SLCO3A1, VPS28, FLT1, PRKAR2B, CD1E, BBLN, IDS, PCDH17, MPZL2, HEG1, NUPR1, TMEM47, CDH6, ST6GALNAC5,
PERP, COL1A2, AKR1B1, FKBP14, CCND2, KRT19, ORM1, ZNF423, EGLN3, FRZB, MSRB2, CALD1, IL1R1, HLA-DQA1, GALNT12, CCL8, AKAP8L, EPAS1, ITM2A, CD177, HIP1, PDK4, ZSCAN18, SDC2, JUNB,
CD46, ANK3, CKAP4, SERPINB1, SELENOP, ID4, TCF21, MYH11, ENPP2, ANXA6, TGFA, MDFIC, CYLD, OXCT1, SOCS2, MN1, COL3A1, CPVL, JUN, PTPRC, IGFBP3, P4HTM, SFRP4, VWF, BASP1,
ATF3, COL15A1, CLU, TMEM259, TRIM36, SLC37A4, SPON1, ATP2B1, FOSB, RUNX1T1, SEL1L3, FGL2, BTG2, RHOC, OLR1, ME2, LRRC15, SH2D1A, WASF3, COL5A2, CAMP, NEBL, GSTP1, GPRASP1, COLEC12,
LHFPL6, GLUL, NR2F1, PGGHG, FAT4, EMP1, PDIA3, CCL5, CES1, AOC3, DLC1, PNKP, MAPK13, CD99, H1-2, TFPI, FHL1, NTS, IFITM1, CD2, OPTN, LAMP5, DYNLT1, GRIA2, RAI2,
CSRP2, COL10A1, MAN1A1, SEPTIN6, TPBG, HLA-DPA1, HLA-C, ITGA4, ITM2C, RHOBTB3, HILPDA, MXI1, CCL4, CCL19, TAGLN2, TTC39A, LDB2, RGS5, HLA-DQB1, DHCR24, SERPINI1, TRD, NR4A2, TPD52, RETREG1,
RARRES2, CADM1, CHI3L1, CD209, IER3, UCP2, VWA5A, SYNE2, OSBPL8, KCNMA1, ZFPM2, CCN1, G0S2, ISYNA1, PRR7, WIF1, THBS2, DMTF1, INHBA, BAG2, CTSO, FBLN1, RGS16, SAT1, EXPH5,
PCOLCE2, CDS1, PBLD, RAMP1, PSENEN, WSB1, WLS, CXCL9, REG1A, ASMTL, EIF5A, ADAMTS1, GATM, ADIRF, HBB, UBXN4, MFAP4, CD93, MXRA5, CTSD, BEX4, CPE, ENPP4, GBP1, GUK1,
ADD3, GUSBP3, PRF1, GSTM3, HLA-DPB1, TSPAN13, GPX1, FRY, RPS4Y1, NR4A3, AIDA, PLIN1, ITFG1, SLC34A2, APOLD1, AOX1, R3HDM4, BANK1, ZFP36, RSAD2, SFTPB, SLC1A3, FOXF1, STC1, ATP1A2,
COG5, KLF2, ADGRF5, SUCLG2, ADAMDEC1, NID2, HLA-G, IDO1, GHR, APLP2, ADCY1, SOX17, EDNRA, NMU, AQP1, PDE2A, ID1, TRAK2, TRDV3, FABP4, SHC1, TMT1A, SLC39A6, POLR2E, LAMP3,
EGR3, COL6A3, CCL13, SORD, HLA-DRA, TTC3, PTGS1, PTN, FOS, C7, TBC1D9B, LTB, WFDC2, RBP4, HP, SERPINA1, MAP7, HSD11B1, SLIT2, LPAR2, PID1, GADD45B, NGRN, PAK1, AKR1C1,
TFPI2, RAB11FIP1, PLD3, TMOD1, RBP1, CA4, CTNND2, SPARCL1, ANGPTL2, MFN2, ERBB4, MOCOS, FEZ2, HSPB8, SLPI, CCN2, ELN, SCGB1A1, SERPINF1, KCNAB1, MDM2, COL11A1, IL7R, ZDHHC11, AAMDC,
NQO2, EGR2, PRKACB, GATA2, DUSP1, MT1M, TRH, UCHL1, PRAME, ALDH2, NR1H2, ORAI2, F12, GREM1, XIST, SULF1, SLC35A3, TBC1D9, GUCY1A1, ICAM3, SFN, PCSK5, CTSZ, MME, NELL2,
SELENBP1, SERPING1, NCF2, RASGRP1, CXCL10, MAPKAPK3, TFDP2, ARHGAP4, TWIST1, BAG6, PTPRD, COL1A1, MT1F, ASPN, ID2, SYT1, 1060P11.3, ELOVL5, ACADM, ACKR3, TACSTD2, CFH, PLAU, ALDH1A2, DEPP1,
SCNN1A, PDGFRA, ZNF264, SMYD3, PECAM1, TCF4, MT1E, COL6A1, DPP4, ISG15, ENPEP, CXCR4, MMP11, ANOS1, BHLHE40, EGR1, HMGN5, PDZD2, COBL, COL18A1, CD1C, CKB, MAOA, TMSB15A, IFI30,
COL21A1, CYFIP2, ADIPOQ, CFD, TNC, DACH1, TSPAN8, LEF1, PLAGL1, ECM2, HLA-F, RGCC, TMEM14B, DNPH1, MMP1, ACOT13, CILP, SSPN, SLC35E3, TPMT, IGF1, RPS5, PLPPR4, ENPP1, NUCB1,
ADA2, F3, PSMB9, MMP9, THY1, RGS1, GULP1, CTSS, EPHX1, NR4A1, PRKCB, LGALS2, P2RX4, TKTL1, LRRC17, FOXN3, RAB2A, CCL2, GP2

Decreased expression (261):
H2AX, VGLL4, CDCA4, SMARCA5, KLHL9, GRWD1, CDC25A, TNFRSF10B, APEX1, CHERP, FOSL1, CCNF, ACSL3, SIRPA, PROM1, TOX, POPDC3, KRT23, PRNP, MKNK2, HSPH1, GABRP, IGLV2-23, STAB1, TOMM70,
FERMT1, PLIN2, BIRC2, POLE2, HK1, TPX2, PCNA, SCAND1, IGKV1-5, TUBA4A, ACTN1, PUF60, AMD1, SMCO4, CCNB2, CHGB, KDM3A, IL1R2, SMAD3, TBL1XR1, ZDHHC6, OXA1L, SYNM, TBC1D4, GTPBP8,
HOXA5, SLC38A2, IRS2, IDH3B, NFIB, NOL11, MAGEA3, MYBPC1, KLK5, RNPS1, TOP2A, DNAJA1, PLAT, TFAP2A, DLK1, NOP56, TYMS, IGFBP4, KRT6B, NRN1, PTPN12, TMEM97, PLK1, CSE1L, FABP7,
PSMG1, KPNA2, KLK11, AKR1B10, RRAGA, STK17A, ESF1, PACSIN2, KRT10, PRKCA, ALDH1A1, NES, CANT1, SLC5A3, CEACAM1, TUBB3, CXCL5, SHB, TUBB2A, UAP1, PEG10, PDS5A, TIMM9, IFI16, TIPARP,
TSC22D2, AKAP1, SYNCRIP, ATP1B1, SPINK1, ASXL2, MIA, LTF, CTNND1, RAB13, CLTA, DNTTIP2, KEAP1, SNRPB2, JMJD6, FASTKD5, RASA1, BAD, SNRPB, NID1, ARHGEF2, KRT17, CD164, CEBPZ, SLC16A3,
UBE2C, ABCF3, HOMER1, TCN1, LAMB1, ZFP36L1, CALML5, TRAPPC3, PPFIBP2, HOXC6, ZDHHC7, TNFRSF1A, CDK7, EIF1AY, LDLR, NUSAP1, ARL6IP1, USP7, SETD5, SRPX, DKK1, PHLDA1, TUBB4B, PUM3, PIP4K2B,
VCAN, NUP62, PKM, KIF14, HSPA8, DDX3Y, NRIP1, AURKA, CCNA2, BTBD3, MELK, SUV39H1, TM9SF3, POLR1D, ZNF512B, RNASE1, RNF6, DNAJB1, RRM2, CDC42EP3, OLFML2A, RPL36AL, ADORA2B, CTSH, JADE2,
S100A7, MAGEA6, ATMIN, HOXC10, TOB1, BTG1, PIK3R4, CYP1B1, CD24, SLC12A2, TGFBR2, PARP2, ACSL1, SRSF2, IST1, EIF5, GLS, CDC25B, PRPF4, KRT81, IFRD1, KRT7, FSCN1, TFAP2B, PCLAF,
POU2AF1, RASSF2, XPO7, KRT14, TFRC, MAPK6, SPRY2, APOBEC3B, SNX7, ELAVL1, MPRIP, SERPINB5, NOC3L, PRRC2C, PSCA, MARCKSL1, TBP, TLE1, ELF5, BAG3, BCL2A1, CDKN1A, HPGD, FCGBP, ZMYM2,
TXLNA, EIF5B, EIF2S2, FGFR2, NET1, YTHDF1, HERPUD1, MAFF, TRIAP1, NEDD9, GOLGA4, TM4SF1, PNP, MARCKS, RAB33A, ADGRG6, TNPO1, SRGN, PTX3, FBL, DUSP6, CDC20, RXYLT1, UTP3, S100P,
HOXB7, ASPH, CEACAM5, USP22, JCHAIN, IDI1, RRS1, RAE1, USP1, CCL20, COL5A1
